PKD2
Homo sapiens, Harmonizome dataset CM4AI KOLF21J CRISPRi Gene Perturbation Atlas

polycystic kidney disease 2 (autosomal dominant). This gene encodes a member of the polycystin protein family. The encoded protein is a multi-pass membrane protein that functions as a calcium permeable cation channel, and is involved in calcium transport and calcium signaling in renal epithelial cells. This protein interacts with polycystin 1, and they may be partners in a common signaling cascade involved in tubular morphogenesis. Mutations in this gene are associated with autosomal dominant polycystic kidney disease type 2. [provided by RefSeq, Mar 2011] (NCBI Entrez Gene Database, 5311)

Set type: gene perturbation
Association: gene-gene perturbation associations by differential expression of gene A following perturbation of gene B
Measurement: gene expression by RNA-seq

Increased expression (254):
MR1, NHERF4, THSD1, HLA-DOB, OR14A16, LY6L, KCNE4, AZIN2, NTSR1, GABRR3, GSG1, ADGRG6, DSG3, CYP2C18, SPATS1, KIFC2, MEOX2, BTBD19, KRT86, FXYD3, CRYBA1, C9orf43, CATSPERT, TMPPE, IQUB,
SLC39A5, PTGER2, TNFAIP3, B3GALT2, PRSS22, DCST1, CYP4F12, ABCC11, ARSF, CD33, TRIM72, SLC9C2, TMPRSS7, ANKRD34A, PTGER4, MYL7, SPX, SLC22A9, BFSP2, B3GNT8, SLC2A7, ALDH8A1, DDX53, TMEM121, MIXL1,
CYP2C8, C1QTNF9B, TPRX1, TNS4, EDDM3A, C2orf80, ATF3, SERTM1, RASAL3, CCDC17, TLE6, ACTL8, RAET1E, SLC22A10, PRLHR, NDRG1, FER1L6, PLEKHG7, NXPE4, CCR6, S100B, MYOT, KLRF1, SLC9A2, SH3TC1,
PDE1B, SPDYC, CDKN2A, ZNF575, CXCL16, CLDN22, INHBC, PCP4L1, TSPAN1, FCMR, PIRT, WDR64, SFXN3, SNAP25, GPR21, IFIT1B, KCND3, PDYN, MGAM2, JOSD2, VCX3B, HTR6, OOSP1, MOV10L1, SPAM1,
OR52A5, TNFRSF6B, PRELP, KCNRG, DUSP8, PIH1D2, CLEC18C, ISLR, VWA7, H2AC1, UBE2L5, SIAH3, ACP4, LRTM3, ZNF843, VEGFD, C22orf42, BTNL9, C11orf91, TSLP, CXCR5, CXCR6, ALPG, TDRD10, C11orf16,
ALDH3B1, LOC124902436, SVOP, FAM90A12, EFCC1, EFCAB12, OR9H1, CITED1, KCNA7, PCDH20, FAM151A, OR52N2, CIMAP1A, CISH, C19orf85, NACA2, C8orf90, ANKRD53, VAV1, FAM237A, TAGAP, DAPL1, ADGRD1, GSDMA, IRX4,
EIF3CL, HTR4, BNC1, SYTL5, ZBED6, ASAH2, OR56B1, FGF16, ACTR3C, TMPRSS13, TEX38, ACER1, ASCL3, CHRDL2, GPRC5A, ADAM20, GREM1, SLX1B, FRMPD1, SLCO1C1, EPO, NUTM2D, PLGLB1, NECTIN4, PCDHGB2,
TRAPPC3L, MCHR1, PALMD, CCDC152, FNDC9, SMKR1, GPR35, ECM1, IFI16, PLEKHS1, CXCL13, ANKRD62, PRSS54, ANKRD33, TBC1D28, ZDHHC7, PSAT1, UBL7, VHL, OR2A42, HSPA12B, RHBDL1, GRM8, ZNRD2, IAPP,
GABRA1, DAPK1, CHMP2B, CHRNA9, ZNF471, NOS1AP, HYAL3, PADI2, PC, CTDNEP1, AIF1L, TFCP2, SETDB2, GOLGA7, MTF1, PDE4DIP, MOB4, PABPC5, AMH, C17orf100, SERF1A, CUZD1, CLSPN, USP44, H1-5,
CPEB4, ARNT2, ZNF629, MESP2, YBEY, STX17, PKN2, C16orf89, DOCK9, NAB1, DFFA, NBN, FAM131A, VAMP8, PTPN11, RFXANK, ANKRD46, MEGF10, ACY1, GDAP2, MOSPD2, RNF41, SPOCK3, C1S, CTU1,
GIT1, ADGRE2, IP6K1, MIA3

Decreased expression (114):
- TLL1 (tolloid like 1)
- SCIN (scinderin)
- FRS3 (fibroblast growth factor receptor substrate 3)
- RUNDC3B (RUN domain containing 3B)
- ZNF211 (zinc finger protein 211)
- CRTC2 (CREB regulated transcription coactivator 2)
- BTN3A1 (butyrophilin subfamily 3 member A1)
- CPNE5 (copine 5)
- F7 (coagulation factor VII)
- LONRF2 (LON peptidase N-terminal domain and ring finger 2)
- ATG16L2 (autophagy related 16 like 2)
- ZC3H11C (zinc finger CCCH-type containing 11C)
- FAM181B (family with sequence similarity 181 member B)
- FGF4 (fibroblast growth factor 4)
- ZNF563 (zinc finger protein 563)
- ELOVL2 (ELOVL fatty acid elongase 2)
- APP-DT (APP divergent transcript)
- KCNK17 (potassium two pore domain channel subfamily K member 17)
- SYTL3 (synaptotagmin like 3)
- ARPIN (actin related protein 2/3 complex inhibitor)
- ASPG (asparaginase)
- TINCR (TINCR ubiquitin domain containing)
- ZNF99 (zinc finger protein 99)
- SYCP2 (synaptonemal complex protein 2)
- MEP1B (meprin A subunit beta)
- OVGP1 (oviductal glycoprotein 1)
- AKAP6 (A-kinase anchoring protein 6)
- CNTN3 (contactin 3)
- SYT15 (synaptotagmin 15)
- CARD14 (caspase recruitment domain family member 14)
- PGAM2 (phosphoglycerate mutase 2)
- SPATA20 (spermatogenesis associated 20)
- TMPRSS4 (transmembrane serine protease 4)
- ZNF468 (zinc finger protein 468)
- DAND5 (DAN domain BMP antagonist family member 5)
- CCDC154 (coiled-coil domain containing 154)
- SV2C (synaptic vesicle glycoprotein 2C)
- AMIGO2 (adhesion molecule with Ig like domain 2)
- LRRN1 (leucine rich repeat neuronal 1)
- DNAJC12 (DnaJ heat shock protein family (Hsp40) member C12)
- OXSM (3-oxoacyl-ACP synthase, mitochondrial)
- MZB1 (marginal zone B and B1 cell specific protein)
- SPATA16 (spermatogenesis associated 16)
- TRAPPC5 (trafficking protein particle complex subunit 5)
- CRYBA4 (crystallin beta A4)
- GRIN1 (glutamate ionotropic receptor NMDA type subunit 1)
- KCNV2 (potassium voltage-gated channel modifier subfamily V member 2)
- LRR1 (leucine rich repeat protein 1)
- CKS2 (CDC28 protein kinase regulatory subunit 2)
- LMTK1 (lemur tail kinase 1)
- CACYBP (calcyclin binding protein)
- SH2B1 (SH2B adaptor protein 1)
- IFITM3 (interferon induced transmembrane protein 3)
- KCNJ10 (potassium inwardly rectifying channel subfamily J member 10)
- H4C16 (H4 histone 16)
- CSAD (cysteine sulfinic acid decarboxylase)
- PKD2 (polycystin 2, transient receptor potential cation channel)
- TENM3 (teneurin transmembrane protein 3)
- DDX21 (DExD-box helicase 21)
- WIZ (WIZ zinc finger)
- CLN5 (CLN5 lysosomal BMP synthase)
- ZNF658 (zinc finger protein 658)
- MARVELD3 (MARVEL domain containing 3)
- ZNF488 (zinc finger protein 488)
- PHF19 (PHD finger protein 19)
- KCNJ13 (potassium inwardly rectifying channel subfamily J member 13)
- STX1A (syntaxin 1A)
- CACNB1 (calcium voltage-gated channel auxiliary subunit beta 1)
- DSC2 (desmocollin 2)
- PDZD11 (PDZ domain containing 11)
- RPL35 (ribosomal protein L35)
- DECR1 (2,4-dienoyl-CoA reductase 1)
- LRRC4B (leucine rich repeat containing 4B)
- ANAPC13 (anaphase promoting complex subunit 13)
- HARBI1 (harbinger transposase derived 1)
- NMT1 (N-myristoyltransferase 1)
- VWA5B1 (von Willebrand factor A domain containing 5B1)
- SIKE1 (suppressor of IKBKE 1)
- ZBTB2 (zinc finger and BTB domain containing 2)
- FKBP6 (FKBP prolyl isomerase family member 6 (inactive))
- SPARCL1 (SPARC like 1)
- AARD (alanine and arginine rich domain containing protein)
- MALL (mal, T cell differentiation protein like)
- MEDAG (mesenteric estrogen dependent adipogenesis)
- ZNF223 (zinc finger protein 223)
- ATOX1 (antioxidant 1 copper chaperone)
- TMEM52 (transmembrane protein 52)
- CCDC28A (coiled-coil domain containing 28A)
- NINL (ninein like)
- SH3RF2 (SH3 domain containing ring finger 2)
- MATN4 (matrilin 4)
- MICALL2 (MICAL like 2)
- FAM171B (family with sequence similarity 171 member B)
- HSD17B8 (hydroxysteroid 17-beta dehydrogenase 8)
- GRID1 (glutamate ionotropic receptor delta type subunit 1)
- PAH (phenylalanine hydroxylase)
- VPS13B (vacuolar protein sorting 13 homolog B)
- HHIPL1 (HHIP like 1)
- DCAF12 (DDB1 and CUL4 associated factor 12)
- COL5A1 (collagen type V alpha 1 chain)
- PSMB8 (proteasome 20S subunit beta 8)
- GORASP2 (golgi reassembly stacking protein 2)
- CCT6A (chaperonin containing TCP1 subunit 6A)
- SLC25A48 (solute carrier family 25 member 48)
- NAV1 (neuron navigator 1)
- TRIOBP (TRIO and F-actin binding protein)
- GTF2F1 (general transcription factor IIF subunit 1)
- DCLK1 (doublecortin like kinase 1)
- PSD (pleckstrin and Sec7 domain containing)
- CEP43 (centrosomal protein 43)
- FRRS1L (ferric chelate reductase 1 like)
- SPRTN (SprT-like N-terminal domain)
- IMPDH1 (inosine monophosphate dehydrogenase 1)
- RTL4 (retrotransposon Gag like 4)
